Set: CRCGN017_MCF10A.WT.HP_24H:G07
Species: Homo sapiens
Database: Harmonizome dataset Carcinogenome Chemical Perturbation Carcinogenicity Signatures
Description: 1-phenyl-2-thiourea 102.48 um perturbation at 24 h in MCF10A.WT.HP (Carcinogenome)
Set type: small molecule perturbation
Association: gene-small molecule perturbation associations by differential expression of gene following small molecule perturbation
Measurement: gene expression by L1000 assay

Increased expression (14):
MAMLD1, PTGS2, TLR4, GATA2, ABCC5, IGHMBP2, FZD7, CDK19, AKAP8, ADAMTS3, PLS1, TWNK, MTG1, POPDC3

Decreased expression (32):
- PCNA (proliferating cell nuclear antigen)
- LAP3 (leucine aminopeptidase 3)
- MT2A (metallothionein 2A)
- FABP5 (fatty acid binding protein 5)
- MT1X (metallothionein 1X)
- AKR7A2 (aldo-keto reductase family 7 member A2)
- CD81 (CD81 molecule)
- RPS6KA1 (ribosomal protein S6 kinase A1)
- AKR7A3 (aldo-keto reductase family 7 member A3)
- HOXA5 (homeobox A5)
- LSM5 (LSM5 homolog, U6 small nuclear RNA and mRNA degradation associated)
- LINC02762 (long independently transcribed non-coding RNA 2762)
- FPGS (folylpolyglutamate synthase)
- CDS2 (CDP-diacylglycerol synthase 2)
- HS2ST1 (heparan sulfate 2-O-sulfotransferase 1)
- TASP1 (taspase 1)
- PANK2 (pantothenate kinase 2)
- CTSH (cathepsin H)
- WASHC4 (WASH complex subunit 4)
- SERPING1 (serpin family G member 1)
- OAS2 (2'-5'-oligoadenylate synthetase 2)
- MSN (moesin)
- SPRED2 (sprouty related EVH1 domain containing 2)
- SPRING1 (SREBF pathway regulator in golgi 1)
- MZT2A (mitotic spindle organizing protein 2A)
- ITGB1BP1 (integrin subunit beta 1 binding protein 1)
- NXT2 (nuclear transport factor 2 like export factor 2)
- SNRPB2 (small nuclear ribonucleoprotein polypeptide B2)
- IRS1 (insulin receptor substrate 1)
- SEC23B (SEC23 homolog B, COPII component)
- HOXA4 (homeobox A4)
- CDC73 (cell division cycle 73)
